BRD-A19500257_geldanamycin_MCF10A_3_h_0.37_um
Homo sapiens, Harmonizome dataset LINCS L1000 CMAP Signatures of Differentially Expressed Genes for Small Molecules

Set type: small molecule perturbation
Association: gene-small molecule associations by differential expression of gene following small molecule perturbation
Measurement: gene expression by L1000 assay

Increased expression (155):
IGLJ3, HSPA8, PDIA6, CTSH, SERP1, CACYBP, SAT1, CASP7, COBL, IGLL3P, OLFML3, TMEM176B, IER5, JCHAIN, MANF, IGKV1-5, COL3A1, HYOU1, RAD9A, PTP4A2, HSPB1, AQP4, SLC2A10, PLOD2, TGFBI,
DRC9, DNAJB1, TPSAB1, IGKV4-1, IGFBP5, GLRX, RPS11, HSPA6, SCUBE2, TSPAN13, DNAJB4, COL6A3, DNAJB9, CFB, LTF, ARMCX3, DSP, P4HA2, SULT1A1, PAPSS2, HLA-DQA1, EIF2AK3, HSPB8, RUBCNL, FKBP11,
NEAT1, JUN, SERPINH1, SELENOW, SDF2L1, DDIT3, ACSL3, P4HB, HMGCS1, ARHGEF2, CAPN6, IGKC, PIR, CHORDC1, UCP2, CRELD2, H2BC8, FADS2, SEC22B, CD99, TPSB2, SLC16A4, C1orf115, HMOX1, MREG,
TCEAL9, HERPUD1, S100P, FADS1, IGHD, CPS1, IGLV2-23, LIMCH1, COL5A2, DHCR7, HSPA1A, MSMO1, ADAM12, PDIA4, IGLV3-19, ASAH1, COL6A2, HSPA5, NUCB2, GUSBP11, XBP1, MLF1, DPYSL2, TNFAIP6, MMP12,
SLC35B1, MLLT11, CHI3L2, EDEM1, NEU1, SEL1L3, IGLV1-40, TMEM97, ME1, NEBL, SPR, CLDN10, HLA-DQB1, HSPD1, MZB1, GJA1, ALDH2, CXCL12, HSP90B1, PROM1, SEC24D, NUPR1, C1S, PRAME, KRT19,
1060P11.3, QPRT, LYZ, KIF2C, IGL, PDIA3, SLC7A11, FXR1, POU2AF1, GDPD5, HSPH1, IGKV3-20, CDK2AP2, HSPE1, GPER1, MS4A6A, ASCL1, BAG3, MALT1, TUBA1A, SLC33A1, IGHM, KDELR3, CXCL5, EDNRB,
TBX3, FOLR1, DNAJB2, UBE2C, ARMCX1

Decreased expression (125):
- ABCA8 (ATP binding cassette subfamily A member 8)
- ADM (adrenomedullin)
- ADORA2B (adenosine A2b receptor)
- ADRB2 (adrenoceptor beta 2)
- AK4 (adenylate kinase 4)
- AKAP12 (A-kinase anchoring protein 12)
- ALDH1A3 (aldehyde dehydrogenase 1 family member A3)
- ANGPTL4 (angiopoietin like 4)
- ANPEP (alanyl aminopeptidase, membrane)
- AOX1 (aldehyde oxidase 1)
- APOD (apolipoprotein D)
- APOLD1 (apolipoprotein L domain containing 1)
- AREG (amphiregulin)
- ARHGDIB (Rho GDP dissociation inhibitor beta)
- ATP10B (ATPase phospholipid transporting 10B (putative))
- C1orf116 (chromosome 1 open reading frame 116)
- CAMK2N1 (calcium/calmodulin dependent protein kinase II inhibitor 1)
- CAV1 (caveolin 1)
- CAV2 (caveolin 2)
- CCN1 (cellular communication network factor 1)
- CCND2 (cyclin D2)
- CD24 (CD24 molecule)
- CD59 (CD59 molecule (CD59 blood group))
- CD9 (CD9 molecule)
- CDK5R1 (cyclin dependent kinase 5 regulatory subunit 1)
- CEACAM1 (CEA cell adhesion molecule 1)
- CEBPD (CCAAT enhancer binding protein delta)
- CHRDL1 (chordin like 1)
- COL4A5 (collagen type IV alpha 5 chain)
- CRYBG1 (crystallin beta-gamma domain containing 1)
- CSTA (cystatin A)
- CTSC (cathepsin C)
- DDIT4 (DNA damage inducible transcript 4)
- DEPP1 (DEPP autophagy regulator 1)
- DKK3 (dickkopf Wnt signaling pathway inhibitor 3)
- DMD (dystrophin)
- DNMBP (dynamin binding protein)
- DUSP4 (dual specificity phosphatase 4)
- DUSP5 (dual specificity phosphatase 5)
- DUSP6 (dual specificity phosphatase 6)
- EGR1 (early growth response 1)
- EGR2 (early growth response 2)
- EGR3 (early growth response 3)
- EHD3 (EH domain containing 3)
- ELK3 (ETS transcription factor ELK3)
- EMP1 (epithelial membrane protein 1)
- EPHA2 (EPH receptor A2)
- ERAP2 (endoplasmic reticulum aminopeptidase 2)
- EREG (epiregulin)
- ETS2 (ETS proto-oncogene 2, transcription factor)
- F2RL1 (F2R like trypsin receptor 1)
- FEZ1 (fasciculation and elongation protein zeta 1)
- FKBP5 (FKBP prolyl isomerase 5)
- FLRT2 (fibronectin leucine rich transmembrane protein 2)
- FOSL1 (FOS like 1, AP-1 transcription factor subunit)
- FRZB (frizzled related protein)
- FST (follistatin)
- GADD45A (growth arrest and DNA damage inducible alpha)
- GBP1 (guanylate binding protein 1)
- GDF15 (growth differentiation factor 15)
- HAS2 (hyaluronan synthase 2)
- HBB (hemoglobin subunit beta)
- HES1 (hes family bHLH transcription factor 1)
- HMGA2 (high mobility group AT-hook 2)
- HOXB6 (homeobox B6)
- ID4 (inhibitor of DNA binding 4)
- IER3 (immediate early response 3)
- IFI16 (interferon gamma inducible protein 16)
- IGF2BP3 (insulin like growth factor 2 mRNA binding protein 3)
- IGFBP7 (insulin like growth factor binding protein 7)
- ITGA6 (integrin subunit alpha 6)
- JADE2 (jade family PHD finger 2)
- KCTD12 (potassium channel tetramerization domain containing 12)
- LAPTM4B (lysosomal protein transmembrane 4 beta)
- LEPR (leptin receptor)
- MIOS (meiosis regulator for oocyte development)
- MYC (MYC proto-oncogene, bHLH transcription factor)
- NFIB (nuclear factor I B)
- NFIL3 (nuclear factor, interleukin 3 regulated)
- NFKBIA (NFKB inhibitor alpha)
- NID1 (nidogen 1)
- NKG7 (natural killer cell granule protein 7)
- NOP16 (NOP16 nucleolar protein)
- NR4A2 (nuclear receptor subfamily 4 group A member 2)
- NRIP1 (nuclear receptor interacting protein 1)
- PDGFA (platelet derived growth factor subunit A)
- PEG10 (paternally expressed 10)
- PGAM1 (phosphoglycerate mutase 1)
- PHLDA1 (pleckstrin homology like domain family A member 1)
- PHLDA2 (pleckstrin homology like domain family A member 2)
- PLAT (plasminogen activator, tissue type)
- PLN (phospholamban)
- PXDN (peroxidasin)
- RARRES2 (retinoic acid receptor responder 2)
- RCAN1 (regulator of calcineurin 1)
- RGS17 (regulator of G protein signaling 17)
- RNF128 (ring finger protein 128)
- RRS1 (regulator of ribosome synthesis 1)
- RTN1 (reticulon 1)
- S100A8 (S100 calcium binding protein A8)
- SATB1 (SATB homeobox 1)
- SERPINE1 (serpin family E member 1)
- SFRP1 (secreted frizzled related protein 1)
- SORL1 (sortilin related receptor 1)
- SOX11 (SRY-box transcription factor 11)
- SPP1 (secreted phosphoprotein 1)
- SUPV3L1 (Suv3 like RNA helicase)
- SYNGR3 (synaptogyrin 3)
- TACSTD2 (tumor associated calcium signal transducer 2)
- TAGLN (transgelin)
- TFAP2B (transcription factor AP-2 beta)
- TFPI2 (tissue factor pathway inhibitor 2)
- TGFB1 (transforming growth factor beta 1)
- TGFBR2 (transforming growth factor beta receptor 2)
- TIPARP (TCDD inducible poly(ADP-ribose) polymerase)
- TNC (tenascin C)
- TPM2 (tropomyosin 2)
- TSC22D3 (TSC22 domain family member 3)
- TSPAN8 (tetraspanin 8)
- UBE2E3 (ubiquitin conjugating enzyme E2 E3)
- WLS (Wnt ligand secretion mediator)
- ZBTB16 (zinc finger and BTB domain containing 16)
- ZEB2 (zinc finger E-box binding homeobox 2)
- ZFP36 (ZFP36 zinc finger CCCH-type)
- ZFP36L2 (ZFP36 like 2 zinc finger CCCH-type)
